CPC017 SKB 24H-ikk 16-10.0
Homo sapiens, Enrichr library LINCS L1000 Chem Pert

Set type: genes differentially expressed after treatment with a drug or compound
Resource: https://clue.io/

Up-regulated or higher (105):
- MAB21L1 (mab-21 like 1)
- CST6 (cystatin E/M)
- ATRX (ATRX chromatin remodeler)
- PTK2B (protein tyrosine kinase 2 beta)
- CASP1 (caspase 1)
- ADH5 (alcohol dehydrogenase 5 (class III), chi polypeptide)
- HIGD1B (HIG1 hypoxia inducible domain family member 1B)
- OAT (ornithine aminotransferase)
- CEP104 (centrosomal protein 104)
- CCND2 (cyclin D2)
- ABHD4 (abhydrolase domain containing 4, N-acyl phospholipase B)
- KAT8 (lysine acetyltransferase 8)
- RAD50 (RAD50 double strand break repair protein)
- TRAPPC3 (trafficking protein particle complex subunit 3)
- CFH (complement factor H)
- NEU2 (neuraminidase 2)
- CAPN10 (calpain 10)
- MAT2A (methionine adenosyltransferase 2A)
- FAIM (Fas apoptotic inhibitory molecule)
- CSTA (cystatin A)
- EPHA3 (EPH receptor A3)
- CCKAR (cholecystokinin A receptor)
- IER3 (immediate early response 3)
- CASP6 (caspase 6)
- HSP90B1 (heat shock protein 90 beta family member 1)
- KERA (keratocan)
- CD44 (CD44 molecule (IN blood group))
- NR0B2 (nuclear receptor subfamily 0 group B member 2)
- ENPP1 (ectonucleotide pyrophosphatase/phosphodiesterase 1)
- HERC6 (HECT and RLD domain containing E3 ubiquitin protein ligase family member 6)
- SKIC2 (SKI2 subunit of superkiller complex)
- CCL25 (C-C motif chemokine ligand 25)
- PRPF18 (pre-mRNA processing factor 18)
- NR0B1 (nuclear receptor subfamily 0 group B member 1)
- ZWILCH (zwilch kinetochore protein)
- SPAG7 (sperm associated antigen 7)
- DYNC1LI1 (dynein cytoplasmic 1 light intermediate chain 1)
- TALDO1 (transaldolase 1)
- IGHM (immunoglobulin heavy constant mu)
- IL12A (interleukin 12A)
- ITPR1 (inositol 1,4,5-trisphosphate receptor type 1)
- TMED10 (transmembrane p24 trafficking protein 10)
- CYP2R1 (cytochrome P450 family 2 subfamily R member 1)
- EPHX2 (epoxide hydrolase 2)
- DNAH6 (dynein axonemal heavy chain 6)
- FAM182B (family with sequence similarity 182 member B)
- TMEM70 (transmembrane protein 70)
- HLF (HLF transcription factor, PAR bZIP family member)
- PLEKHH3 (pleckstrin homology, MyTH4 and FERM domain containing H3)
- NOX1 (NADPH oxidase 1)
- CDC14B (cell division cycle 14B)
- APMAP (adipocyte plasma membrane associated protein)
- ARHGAP35 (Rho GTPase activating protein 35)
- PAX4 (paired box 4)
- HSPH1 (heat shock protein family H (Hsp110) member 1)
- ACAA2 (acetyl-CoA acyltransferase 2)
- TFEB (transcription factor EB)
- AOPEP (aminopeptidase O (putative))
- PTGES (prostaglandin E synthase)
- TAF1A (TATA-box binding protein associated factor, RNA polymerase I subunit A)
- PLCE1 (phospholipase C epsilon 1)
- ITGA7 (integrin subunit alpha 7)
- CAST (calpastatin)
- OXA1L (OXA1L mitochondrial inner membrane insertase)
- ADCYAP1 (adenylate cyclase activating polypeptide 1)
- DICER1 (dicer 1, ribonuclease III)
- FOXC2 (forkhead box C2)
- EI24 (EI24 autophagy associated transmembrane protein)
- IFNA2 (interferon alpha 2)
- ATP5F1D (ATP synthase F1 subunit delta)
- CES2 (carboxylesterase 2)
- ALG8 (ALG8 alpha-1,3-glucosyltransferase)
- DIPK2B (divergent protein kinase domain 2B)
- FUT9 (fucosyltransferase 9)
- CHM (CHM Rab escort protein)
- LOC100287483
- ATP5PF (ATP synthase peripheral stalk subunit F6)
- MELK (maternal embryonic leucine zipper kinase)
- ASB4 (ankyrin repeat and SOCS box containing 4)
- SLC29A1 (solute carrier family 29 member 1 (Augustine blood group))
- KCNJ12 (potassium inwardly rectifying channel subfamily J member 12)
- FN1 (fibronectin 1)
- ELF5 (E74 like ETS transcription factor 5)
- DCAF11 (DDB1 and CUL4 associated factor 11)
- KCNQ1 (potassium voltage-gated channel subfamily Q member 1)
- TRIM13 (tripartite motif containing 13)
- AQP1 (aquaporin 1 (Colton blood group))
- HLA-DRA (major histocompatibility complex, class II, DR alpha)
- MVB12B (multivesicular body subunit 12B)
- HLTF (helicase like transcription factor)
- MPC2 (mitochondrial pyruvate carrier 2)
- ITGA2B (integrin subunit alpha 2b)
- C5 (complement C5)
- SPICE1 (spindle and centriole associated protein 1)
- TANC2 (tetratricopeptide repeat, ankyrin repeat and coiled-coil containing 2)
- WASHC3 (WASH complex subunit 3)
- HYAL4 (hyaluronidase 4)
- WSB2 (WD repeat and SOCS box containing 2)
- HEBP1 (heme binding protein 1)
- COL1A1 (collagen type I alpha 1 chain)
- RFX1 (regulatory factor X1)
- DTNB (dystrobrevin beta)
- BHLHE40 (basic helix-loop-helix family member e40)
- SIGLEC8 (sialic acid binding Ig like lectin 8)
- ADAMTS8 (ADAM metallopeptidase with thrombospondin type 1 motif 8)

Down-regulated or lower (101):
ALMS1, DHRS7B, CMA1, NTRK2, CHD7, ARHGAP25, DDAH1, CACNB1, ADAM17, CSGALNACT2, C6orf62, CHRNA4, CD247, POP4, CCL5, KIF15, NALF2, FASTKD1, CALM3, DPY19L2P2, ADM, GAR1, EIF3M, AP3D1, ARNT2,
FAM120A, BTC, CNOT8, FGA, CARTPT, GFPT1, RASGRF1, ZMYM2, DKC1, FDFT1, CDKN2D, NUP133, ATXN7L1, LINC01565, COLGALT2, GGA1, MYDGF, ASGR2, EHMT1, MUC1, AKT1, ASH1L, CDKN1C, IGFBP1, IL22RA1,
IFI44L, HRH3, KLK13, ATRX, BID, TESK1, KNOP1, ARMCX6, CRB1, QTGAL, BCR, ZNF10, CEP135, CCNC, CNOT3, ACADL, KLHL22, GUK1, CHML, ATG3, CCDC25, CAPRIN2, DNPH1, DDR2, CORO1A,
NOTCH2, TCERG1, CYP2A7P1, PIGB, BHMT2, COASY, AP3S2, DHRS9, BRD4, CD27, YJU2, ARID1A, ABCF2, ABCB6, ERC2-IT1, BMAL1, APOC4, MAPKAPK5, RAB27A, BCLAF1, BLK, SSBP2, ESRRA, HAUS7, CLN3,
NRIP1
